Organism: Homo sapiens
Source: Harmonizome dataset Tahoe Therapeutics Tahoe 100M Perturbation Atlas
Set type: drug perturbation
Association: gene-drug perturbation associations by differential expression of gene following drug perturbation
Measurement: gene expression by RNA-seq

Increased expression (100):
IGFBP1, PLCB1, ITGA2, MT2A, SPTBN1, SVIL, FOXP1, APOB, CCL20, DSPP, SLC38A2, RPS6, RPS12, PDLIM5, BCL2L1, DHRS2, GPAM, NRIP1, RERE, RPL23, NAP1L1, GBE1, HSPD1, ARHGAP9, AHR,
GCLC, TPT1, ABTB2, TIMP1, HSP90AB1, SMAD3, CPEB4, INTS6, TNFRSF21, DCBLD2, ATXN1, ACSL3, NFE2L1, ITGA6, TF, ABTB3, XRN2, SAMD4A, RPL35A, HNRNPH1, MRTFA, EHBP1, JAK1, MBNL2, MDM2,
CHST15, SNTB1, TNFSF14, HS2ST1, HSP90AA1, GAREM1, OSBPL8, DNAJC5, MACF1, MAP4K4, RPL17-C18orf32, KLF6, PTPRN2, MYO1E, RSL1D1, HNRNPA2B1, ENPP1, KYNU, EIF4G3, SRGAP1, HNMT, HIVEP2, TLE4, SQSTM1, ANKRD11,
MAPK8, NEDD4L, NPM1, SLC12A2, HSPH1, FUS, KIF5B, EIF3A, RBBP6, HNRNPU, ACSL5, PTTG1IP, GFPT1, SOX9, SRSF6, DUSP16, RPL37A, LCOR, SPIDR, RSRP1, SON, UBR4, SH3PXD2A, SPATS2L, RPLP2

Decreased expression (100):
- SERPINA1 (serpin family A member 1)
- SERPINE1 (serpin family E member 1)
- C3 (complement C3)
- SERPINA3 (serpin family A member 3)
- ERO1A (endoplasmic reticulum oxidoreductase 1 alpha)
- HMGA1 (high mobility group AT-hook 1)
- AHSG (alpha 2-HS glycoprotein)
- APOA2 (apolipoprotein A2)
- TMSB10 (thymosin beta 10)
- GPC6 (glypican 6)
- GAPDH (glyceraldehyde-3-phosphate dehydrogenase)
- NDRG1 (N-myc downstream regulated 1)
- PLIN2 (perilipin 2)
- MSI2 (musashi RNA binding protein 2)
- FTL (ferritin light chain)
- FTH1 (ferritin heavy chain 1)
- VEGFA (vascular endothelial growth factor A)
- FN1 (fibronectin 1)
- SCD (stearoyl-CoA desaturase)
- LOC112694756 (uncharaterized LOC112694756)
- LDHA (lactate dehydrogenase A)
- PERP (p53 apoptosis effector related to PMP22)
- FBF1 (Fas binding factor 1)
- LYZ (lysozyme)
- PKM (pyruvate kinase M1/2)
- ID2 (inhibitor of DNA binding 2)
- TPM4 (tropomyosin 4)
- TMEM123 (transmembrane protein 123)
- EGR1 (early growth response 1)
- NPAS2 (neuronal PAS domain protein 2)
- WDR45B (WD repeat domain 45B)
- FNDC3B (fibronectin type III domain containing 3B)
- PLOD2 (procollagen-lysine,2-oxoglutarate 5-dioxygenase 2)
- P4HB (prolyl 4-hydroxylase subunit beta)
- CPE (carboxypeptidase E)
- UBC (ubiquitin C)
- SDC4 (syndecan 4)
- PHLDA1 (pleckstrin homology like domain family A member 1)
- P4HA1 (prolyl 4-hydroxylase subunit alpha 1)
- DDIT4 (DNA damage inducible transcript 4)
- POTEF (POTE ankyrin domain family member F)
- ZBTB20 (zinc finger and BTB domain containing 20)
- CAMK2N1 (calcium/calmodulin dependent protein kinase II inhibitor 1)
- GDF15 (growth differentiation factor 15)
- QKI (QKI, KH domain containing RNA binding)
- GSE1 (Gse1 coiled-coil protein)
- CYB5R3 (cytochrome b5 reductase 3)
- MARCKS (myristoylated alanine rich protein kinase C substrate)
- BPIFB2 (BPI fold containing family B member 2)
- GNAS (GNAS complex locus)
- RBCK1 (RANBP2-type and C3HC4-type zinc finger containing 1)
- VPS54 (VPS54 subunit of GARP complex)
- NGLY1 (N-glycanase 1)
- INSIG2 (insulin induced gene 2)
- YBX1 (Y-box binding protein 1)
- ESYT2 (extended synaptotagmin 2)
- UACA (uveal autoantigen with coiled-coil domains and ankyrin repeats)
- RAB7A (RAB7A, member RAS oncogene family)
- ACSL4 (acyl-CoA synthetase long chain family member 4)
- HLA-A (major histocompatibility complex, class I, A)
- MYH9 (myosin heavy chain 9)
- PEG3 (paternally expressed 3)
- ATP1A4 (ATPase Na+/K+ transporting subunit alpha 4)
- RPLP0 (ribosomal protein lateral stalk subunit P0)
- LRRTM4 (leucine rich repeat transmembrane neuronal 4)
- RPS24 (ribosomal protein S24)
- ZMYND8 (zinc finger MYND-type containing 8)
- PLEKHA1 (pleckstrin homology domain containing A1)
- SRRM1 (serine and arginine repetitive matrix 1)
- BHLHE40 (basic helix-loop-helix family member e40)
- RPS14 (ribosomal protein S14)
- GOLGA4 (golgin A4)
- SERINC3 (serine incorporator 3)
- KTN1 (kinectin 1)
- PNRC1 (proline rich nuclear receptor coactivator 1)
- ACTN1 (actinin alpha 1)
- IRF2BP2 (interferon regulatory factor 2 binding protein 2)
- GLG1 (golgi glycoprotein 1)
- SBF2 (SET binding factor 2)
- NEDD9 (neural precursor cell expressed, developmentally down-regulated 9)
- NCOR2 (nuclear receptor corepressor 2)
- ZNF207 (zinc finger protein 207)
- DLG1 (discs large MAGUK scaffold protein 1)
- RNASEH2A (ribonuclease H2 subunit A)
- GSPT1 (G1 to S phase transition 1)
- TPD52 (tumor protein D52)
- CHKA (choline kinase alpha)
- MAP3K2 (mitogen-activated protein kinase kinase kinase 2)
- PFN1 (profilin 1)
- IARS2 (isoleucyl-tRNA synthetase 2, mitochondrial)
- ADM (adrenomedullin)
- PIK3C2A (phosphatidylinositol-4-phosphate 3-kinase catalytic subunit type 2 alpha)
- NBAS (NBAS subunit of NRZ tethering complex)
- ASGR2 (asialoglycoprotein receptor 2)
- UBE2D2 (ubiquitin conjugating enzyme E2 D2)
- PCBP2 (poly(rC) binding protein 2)
- PSMD2 (proteasome 26S subunit ubiquitin receptor, non-ATPase 2)
- DTNA (dystrobrevin alpha)
- ARHGAP5 (Rho GTPase activating protein 5)
- SOX5 (SRY-box transcription factor 5)

Gene set: Vilanterol_HepG2/C3A
Vilanterol perturbation in HepG2/C3A cell line (Tahoe Therapeutics)
